# tretinoin-1152

Organism: Homo sapiens
Source: Harmonizome dataset CMAP Signatures of Differentially Expressed Genes for Small Molecules
Set type: small molecule perturbation
Association: gene-small molecule associations by differential expression of gene following small molecule perturbation
Measurement: gene expression by microarray

Increased expression (100):
- PPP1R16B (protein phosphatase 1 regulatory subunit 16B)
- ID1 (inhibitor of DNA binding 1)
- FLOT1 (flotillin 1)
- CXCR4 (C-X-C motif chemokine receptor 4)
- LILRA5 (leukocyte immunoglobulin like receptor A5)
- HPD (4-hydroxyphenylpyruvate dioxygenase)
- BCL6 (BCL6 transcription repressor)
- CYP26A1 (cytochrome P450 family 26 subfamily A member 1)
- UPB1 (beta-ureidopropionase 1)
- PRKCH (protein kinase C eta)
- ANGPTL4 (angiopoietin like 4)
- MLXIPL (MLX interacting protein like)
- SLC2A5 (solute carrier family 2 member 5)
- UPP1 (uridine phosphorylase 1)
- ITGB5 (integrin subunit beta 5)
- MAFB (MAF bZIP transcription factor B)
- AIM2 (absent in melanoma 2)
- PSAP (prosaposin)
- CASP9 (caspase 9)
- ITGA6 (integrin subunit alpha 6)
- SLA (Src like adaptor)
- VSIG4 (V-set and immunoglobulin domain containing 4)
- RCAN1 (regulator of calcineurin 1)
- SNTB1 (syntrophin beta 1)
- NRIP1 (nuclear receptor interacting protein 1)
- APBB1IP (amyloid beta precursor protein binding family B member 1 interacting protein)
- GATA6 (GATA binding protein 6)
- ARHGEF3 (Rho guanine nucleotide exchange factor 3)
- PIK3CG (phosphatidylinositol-4,5-bisphosphate 3-kinase catalytic subunit gamma)
- HOXA1 (homeobox A1)
- ASRGL1 (asparaginase and isoaspartyl peptidase 1)
- CCL2 (C-C motif chemokine ligand 2)
- NCOA3 (nuclear receptor coactivator 3)
- PECAM1 (platelet and endothelial cell adhesion molecule 1)
- NOL3 (nucleolar protein 3)
- POR (cytochrome p450 oxidoreductase)
- EXPH5 (exophilin 5)
- MAN1A1 (mannosidase alpha class 1A member 1)
- IFI30 (IFI30 lysosomal thiol reductase)
- FBP1 (fructose-bisphosphatase 1)
- CPD (carboxypeptidase D)
- EFNB2 (ephrin B2)
- NOTCH2 (notch receptor 2)
- ITGAM (integrin subunit alpha M)
- SMAD3 (SMAD family member 3)
- PDLIM5 (PDZ and LIM domain 5)
- MYBPH (myosin binding protein H)
- RETREG1 (reticulophagy regulator 1)
- CD300A (CD300a molecule)
- ALOX5AP (arachidonate 5-lipoxygenase activating protein)
- PALLD (palladin, cytoskeletal associated protein)
- DHRS3 (dehydrogenase/reductase 3)
- ABCA1 (ATP binding cassette subfamily A member 1)
- COL4A2 (collagen type IV alpha 2 chain)
- ADD3 (adducin 3)
- PTGES (prostaglandin E synthase)
- PLK3 (polo like kinase 3)
- FAM13A (family with sequence similarity 13 member A)
- TIMP1 (TIMP metallopeptidase inhibitor 1)
- INAVA (innate immunity activator)
- TGM2 (transglutaminase 2)
- SEL1L3 (SEL1L family member 3)
- FGR (FGR proto-oncogene, Src family tyrosine kinase)
- NTSR1 (neurotensin receptor 1)
- OLAH (oleoyl-ACP hydrolase)
- LIF (LIF interleukin 6 family cytokine)
- ICAM1 (intercellular adhesion molecule 1)
- S100A9 (S100 calcium binding protein A9)
- ENDOD1 (endonuclease domain containing 1)
- KCTD12 (potassium channel tetramerization domain containing 12)
- SMOX (spermine oxidase)
- HBEGF (heparin binding EGF like growth factor)
- TBL2 (transducin beta like 2)
- LILRB3 (leukocyte immunoglobulin like receptor B3)
- RASGRP2 (RAS guanyl releasing protein 2)
- RHOQ (ras homolog family member Q)
- GAS7 (growth arrest specific 7)
- CFP (complement factor properdin)
- SERPINB1 (serpin family B member 1)
- FCMR (Fc mu receptor)
- ITGB7 (integrin subunit beta 7)
- TLR5 (toll like receptor 5)
- PLEK (pleckstrin)
- LILRB2 (leukocyte immunoglobulin like receptor B2)
- THBS1 (thrombospondin 1)
- NCF1C (neutrophil cytosolic factor 1C (pseudogene))
- CD1D (CD1d molecule)
- RHOBTB3 (Rho related BTB domain containing 3)
- CEBPB (CCAAT enhancer binding protein beta)
- LAMB3 (laminin subunit beta 3)
- HOXA5 (homeobox A5)
- POLD4 (DNA polymerase delta 4, accessory subunit)
- CCL20 (C-C motif chemokine ligand 20)
- G0S2 (G0/G1 switch 2)
- CCR1 (C-C motif chemokine receptor 1)
- OLR1 (oxidized low density lipoprotein receptor 1)
- CD38 (CD38 molecule)
- B4GALT5 (beta-1,4-galactosyltransferase 5)
- DNAJB12 (DnaJ heat shock protein family (Hsp40) member B12)
- CREM (cAMP responsive element modulator)

Decreased expression (99):
ADAMTS1, AIRIM, ANKRD28, ANKRD55, ANO10, ANXA3, BATF, BCL11A, BYSL, CA2, CBR1, CCDC86, CD69, CDR2, CHST12, CINP, CLEC5A, CTSG, CUTC, DEAF1, DNAAF2, DPH2, EGLN2, ENTPD6, ENTR1,
F3, FKBP5, GNL3, HGF, HOMER1, HOPX, INPP5A, KCNA3, KCNN2, KCTD15, LAMP5, LTBR, MACIR, MCUB, MGAM, MRPS2, MRTO4, MYC, NACC2, NDUFAF4, NIP7, NOC4L, NR1D2, NSMF, NTHL1,
OPN3, PCYT2, PFAS, PHLDA2, PIEZO1, PLCB4, PNMA1, POLR1F, POLR1G, PPAN, PPDPF, PRKX, PRMT3, PTPRCAP, PTX3, PUS7, RFTN1, RPP40, RRP1, RRP9, RRS1, SACS, SETD6, SLC17A9, SLC25A10,
SLC2A9, SLC35F2, SLC39A14, SLC7A5, TEDC2, TERT, TMA16, TMEM158, TMEM62, TOMM34, TRAC, TUBA3C, TWNK, UBIAD1, UNG, URB2, UTP20, VCAN, WDR3, WDR46, WNT10B, WT1, ZDHHC11, ZNF692
